Verteporfin_MIA PaCa-2
Homo sapiens, Harmonizome dataset Tahoe Therapeutics Tahoe 100M Perturbation Atlas

Verteporfin perturbation in MIA PaCa-2 cell line (Tahoe Therapeutics)

Set type: drug perturbation
Association: gene-drug perturbation associations by differential expression of gene following drug perturbation
Measurement: gene expression by RNA-seq

Increased expression (100):
- TXNRD1 (thioredoxin reductase 1)
- ERRFI1 (ERBB receptor feedback inhibitor 1)
- HSP90B1 (heat shock protein 90 beta family member 1)
- GPRC5A (G protein-coupled receptor class C group 5 member A)
- SERPINE1 (serpin family E member 1)
- EZR (ezrin)
- RAI1 (retinoic acid induced 1)
- EREG (epiregulin)
- TM4SF1 (transmembrane 4 L six family member 1)
- BCAR3 (BCAR3 adaptor protein, NSP family member)
- EGR1 (early growth response 1)
- P4HB (prolyl 4-hydroxylase subunit beta)
- CXCL8 (C-X-C motif chemokine ligand 8)
- SLC4A7 (solute carrier family 4 member 7)
- KLF6 (KLF transcription factor 6)
- ANXA1 (annexin A1)
- ITGB1 (integrin subunit beta 1)
- CENPF (centromere protein F)
- KTN1 (kinectin 1)
- SET (SET nuclear proto-oncogene)
- ANGPTL4 (angiopoietin like 4)
- HSP90AB1 (heat shock protein 90 alpha family class B member 1)
- EIF3A (eukaryotic translation initiation factor 3 subunit A)
- SYAP1 (synapse associated protein 1)
- SRRM2 (serine/arginine repetitive matrix 2)
- MKI67 (marker of proliferation Ki-67)
- RTN4 (reticulon 4)
- TPM4 (tropomyosin 4)
- JUN (Jun proto-oncogene, AP-1 transcription factor subunit)
- TFPI (tissue factor pathway inhibitor)
- EIF4G1 (eukaryotic translation initiation factor 4 gamma 1)
- BIRC2 (baculoviral IAP repeat containing 2)
- SERPINB1 (serpin family B member 1)
- PRRC2C (proline rich coiled-coil 2C)
- GOLGA4 (golgin A4)
- CAPRIN2 (caprin family member 2)
- CSNK1A1 (casein kinase 1 alpha 1)
- TMEM41B (transmembrane protein 41B)
- PHLDB2 (pleckstrin homology like domain family B member 2)
- GPAT3 (glycerol-3-phosphate acyltransferase 3)
- RBM25 (RNA binding motif protein 25)
- ETS1 (ETS proto-oncogene 1, transcription factor)
- KMT2E (lysine methyltransferase 2E (inactive))
- FOSL1 (FOS like 1, AP-1 transcription factor subunit)
- ANTXR2 (ANTXR cell adhesion molecule 2)
- SLC20A1 (solute carrier family 20 member 1)
- MYH9 (myosin heavy chain 9)
- PNN (pinin, desmosome associated protein)
- LUC7L3 (LUC7 like 3 pre-mRNA splicing factor)
- SGK1 (serum/glucocorticoid regulated kinase 1)
- EEF1A1 (eukaryotic translation elongation factor 1 alpha 1)
- ASAP1 (ArfGAP with SH3 domain, ankyrin repeat and PH domain 1)
- SRGN (serglycin)
- JMJD1C (jumonji domain containing 1C)
- DNAJC5 (DnaJ heat shock protein family (Hsp40) member C5)
- NAMPT (nicotinamide phosphoribosyltransferase)
- ASAP2 (ArfGAP with SH3 domain, ankyrin repeat and PH domain 2)
- CAPN2 (calpain 2)
- IGF2BP3 (insulin like growth factor 2 mRNA binding protein 3)
- CALR (calreticulin)
- EIF5B (eukaryotic translation initiation factor 5B)
- IER2 (immediate early response 2)
- UACA (uveal autoantigen with coiled-coil domains and ankyrin repeats)
- SRSF4 (serine and arginine rich splicing factor 4)
- CDCP1 (CUB domain containing protein 1)
- DNTTIP1 (deoxynucleotidyltransferase terminal interacting protein 1)
- WDR43 (WD repeat domain 43)
- RAB27B (RAB27B, member RAS oncogene family)
- RGS4 (regulator of G protein signaling 4)
- GPBP1L1 (GC-rich promoter binding protein 1 like 1)
- MSN (moesin)
- DNAJC2 (DnaJ heat shock protein family (Hsp40) member C2)
- GNAI3 (G protein subunit alpha i3)
- HLA-B (major histocompatibility complex, class I, B)
- APLP2 (amyloid beta precursor like protein 2)
- BMERB1 (bMERB domain containing 1)
- TMF1 (TATA element modulatory factor 1)
- HADHA (hydroxyacyl-CoA dehydrogenase trifunctional multienzyme complex subunit alpha)
- TNFRSF6B (TNF receptor superfamily member 6b)
- LMAN1 (lectin, mannose binding 1)
- ARHGAP5 (Rho GTPase activating protein 5)
- MYADM (myeloid associated differentiation marker)
- SDC4 (syndecan 4)
- BCLAF1 (BCL2 associated transcription factor 1)
- ZBTB38 (zinc finger and BTB domain containing 38)
- TOP2A (DNA topoisomerase II alpha)
- SERPINB9 (serpin family B member 9)
- FHL2 (four and a half LIM domains 2)
- RSRC2 (arginine and serine rich coiled-coil 2)
- PHLDA1 (pleckstrin homology like domain family A member 1)
- VMP1 (vacuole membrane protein 1)
- PCBP1 (poly(rC) binding protein 1)
- MAT2A (methionine adenosyltransferase 2A)
- GPATCH2L (G-patch domain containing 2 like)
- TOP1 (DNA topoisomerase I)
- CCDC47 (coiled-coil domain containing 47)
- MACF1 (microtubule actin crosslinking factor 1)
- DYNC2I1 (dynein 2 intermediate chain 1)
- DNAJB6 (DnaJ heat shock protein family (Hsp40) member B6)
- HJURP (Holliday junction recognition protein)

Decreased expression (100):
GAPDH, MT2A, TMSB10, PTMA, VIM, NFAT5, CADM2, WSB1, TMSB4X, FTL, TP63, PGK1, FMNL2, DST, IMMP2L, ZDHHC14, RPL35A, AHNAK, TPT1, MT1E, DLG1, TSC22D1, RPS19, TNS3, POTEF,
RASSF8, RPS24, GARS1, TRIO, DPYD, GBE1, RPL19, RPS3, RPL12, RPL31, PIAS2, EFNA5, ENO1, RPL36, RPLP1, LPP, IFITM1, HNRNPH1, PABPC1, APP, EPHA4, ENO2, ANKRD11, PTK2, RPL28,
GNPDA1, EXOC4, ZFAND3, GNB1, RPS23, RPS8, IL1RAPL1, RNF213, TPI1, RAD51B, RPLP2, ACTG1, UBC, CSMD3, MT1X, GNAS, MAP1LC3B, RPL26, KMT2C, RPL5, SEMA3C, ZSWIM6, EIF4A1, SLC25A36, RAB7A,
RPS14, KDM3A, QKI, RPS27A, RPS13, FUS, PKM, STRN3, OLA1, PRELID2, KDM4C, CNOT1, ADGRG6, RPL34, ARID4B, DDX60L, FAM162A, ZNF217, TANC2, FNDC3B, MARCHF6, RPS15, SMYD3, NAP1L1, ZCCHC7
